# lumicolchicine-1317

Organism: Homo sapiens
Source: Harmonizome dataset CMAP Signatures of Differentially Expressed Genes for Small Molecules
Set type: small molecule perturbation
Association: gene-small molecule associations by differential expression of gene following small molecule perturbation
Measurement: gene expression by microarray

Increased expression (98):
SCAPER, RNF121, NFIC, DUSP4, CDIPT, PRKAG2, TNFSF14, PDE4DIP, RET, SMPD2, MST1, CHMP6, KLF5, MMP19, TFDP2, NDEL1, SPON2, SPATA2, THBS1, IKZF5, LRRC8B, FBXO41, CEP43, DUSP1, FCMR,
BMP1, BCR, UBOX5, PLSCR3, AQP1, RMND5B, ZBED4, MSRB2, EML3, ZBTB44, NR4A3, PIAS2, TEDC2, NR4A1, CNOT8, ST3GAL4, ACP3, REPS1, PEX11A, DMXL2, PYGB, KAT8, CACNB1, ASPSCR1, AGRN,
RNASEL, GNA11, XYLT2, RUSC2, PEX6, WRAP53, CPSF4, ANXA11, DNAJB4, LTB4R, DNMBP, LILRB2, SLC6A8, IQSEC1, KIF3C, BIN1, ZNF37BP, PPP3R1, RUFY3, RAB33A, TRAIP, N4BP2L2, BNC2, KAT6B, LRRC40,
SPINT1, ABHD6, NR4A2, POMZP3, CFAP410, SNHG14, CPS1, ZNF710, BTBD2, RBM4, F13A1, DRAP1, TRAPPC14, ATP8B2, TSC22D1, MAFF, CNP, MAP3K14, ZKSCAN3, KCTD7, KYNU, LZTS3, HCFC1R1

Decreased expression (98):
A1CF, ACAD10, AGBL5, AIRIM, APOL6, ARMC6, BAD, BCAT1, CA5BP1, CAMK1, CBS, CCDC88C, CD37, CDADC1, CFD, CHMP1A, CHRNA5, CLCF1, CNR2, CRYZL1, CTNNBIP1, CTSO, DENND2D, DEPDC1, ECSIT,
EEF1A2, EFHD2, EIF2S3, ETAA1, EXOC5, FAM174C, FHIT, FPGS, GABPA, GATC, GSTZ1, GTF2IRD1, GTPBP3, H1-4, HERC6, IFI35, IFT81, JADE1, KANSL1L, KCNA3, KLHDC4, LBR, LIG4, LIMD2, LOC202181,
MAFG, MDM4, MED9, MINDY3, MLC1, MRPL44, MRPL58, MTERF1, MYO1E, NAT9, PCOLCE2, PDK1, PDLIM2, PHACTR1, POLR1F, PYCR1, QPCT, RAB3IL1, RAB8B, REXO4, RGL1, RNF126P1, RPP38, RRS1, S1PR4,
SEC31B, SGTA, SLC10A3, SLC29A3, SLC39A1, SMYD5, SPA17, STEEP1, TLE5, TMEM134, TRAF6, TSPAN32, TULP3, UNKL, VNN2, VPS28, ZC4H2, ZNF232, ZNF253, ZNF32, ZNF35, ZNF629, ZW10
